Organism: Homo sapiens
Source: Enrichr library LINCS L1000 Chem Pert
Set type: genes differentially expressed after treatment with a drug or compound
Resource: https://clue.io/

Up-regulated or higher (13):
IGFBP4, CDKN1A, FCGBP, STC1, IGFBP6, CHGB, OSR2, GADD45B, KRT19, LYN, SERPINB2, TRIM22, GALC

Down-regulated or lower (1):
- TFAP2B (transcription factor AP-2 beta)

Gene list: LJP009 A549 24H-olaparib-10
